Organism: Homo sapiens
Source: Enrichr library LINCS L1000 Chem Pert
Set type: genes differentially expressed after treatment with a drug or compound
Resource: https://clue.io/

Up-regulated or higher (76):
ABCC8 ADCK2 AKR1B1 ALDOB ALG13 APLNR APLP1 APOE APPBP2 ARID1A B9D2 BCR BMP15 C11orf71 C1orf116 C1QA C1QB C4BPA CALM1 CALU CAMK2B CAPN10 CCDC59 CCL18 CCND2
CFH COPE CREBBP CRHR1 CRYGA CRYGB CRYGC DNAH6 DPM2 DR1 DYRK2 EI24 ERBB2 FAM120A FAM131B FEZ2 FGA GOLGA1 HLA-DMA IDH2 KCNH6 L1CAM LIG3 LINC01565 LMF2
MYNN NPAS2 NPM1 ODR4 OTUB1 P4HA2 PLCB3 PMM2 PPIL2 PRCP PRKCQ RAB3GAP2 RAD50 SLCO5A1 SORBS3 SPAG7 STK10 STUM SYTL2 SZRD1 TAF1A TAX1BP1 WASHC3 ZNF586 ZWILCH
ZWINT

Down-regulated or lower (91):
- ABCC6 (ATP binding cassette subfamily C member 6)
- ABHD17A (abhydrolase domain containing 17A, depalmitoylase)
- ACSL5 (acyl-CoA synthetase long chain family member 5)
- AHNAK (AHNAK nucleoprotein)
- AKR7A3 (aldo-keto reductase family 7 member A3)
- AKT1 (AKT serine/threonine kinase 1)
- ALDH3B1 (aldehyde dehydrogenase 3 family member B1)
- ALX3 (ALX homeobox 3)
- ANKRD12 (ankyrin repeat domain 12)
- APC2 (APC regulator of Wnt signaling pathway 2)
- ARHGAP15 (Rho GTPase activating protein 15)
- ARHGAP33 (Rho GTPase activating protein 33)
- ARMH3 (armadillo like helical domain containing 3)
- ASGR1 (asialoglycoprotein receptor 1)
- ATG12 (autophagy related 12)
- ATG4B (autophagy related 4B cysteine peptidase)
- ATOX1 (antioxidant 1 copper chaperone)
- ATP6V1D (ATPase H+ transporting V1 subunit D)
- AURKA (aurora kinase A)
- B3GALT1 (beta-1,3-galactosyltransferase 1)
- BEGAIN (brain enriched guanylate kinase associated)
- C19orf53 (chromosome 19 open reading frame 53)
- CABIN1 (calcineurin binding protein 1)
- CAPN2 (calpain 2)
- CAPZB (capping actin protein of muscle Z-line subunit beta)
- CCT5 (chaperonin containing TCP1 subunit 5)
- CD81 (CD81 molecule)
- CEP97 (centrosomal protein 97)
- CETN3 (centrin 3)
- CLCNKB (chloride voltage-gated channel Kb)
- CLEC7A (C-type lectin domain containing 7A)
- CLN3 (CLN3 lysosomal/endosomal transmembrane protein, battenin)
- CR2 (complement C3d receptor 2)
- CRISP3 (cysteine rich secretory protein 3)
- CRK (CRK proto-oncogene, adaptor protein)
- CROCC (ciliary rootlet coiled-coil, rootletin)
- CTSD (cathepsin D)
- DHRS2 (dehydrogenase/reductase 2)
- DNAH17 (dynein axonemal heavy chain 17)
- DPP6 (dipeptidyl peptidase like 6)
- DSP (desmoplakin)
- EDA (ectodysplasin A)
- EED (embryonic ectoderm development)
- EFCAB14 (EF-hand calcium binding domain 14)
- EIF3M (eukaryotic translation initiation factor 3 subunit M)
- EIF5A (eukaryotic translation initiation factor 5A)
- EP300 (EP300 lysine acetyltransferase)
- EPS8L2 (EPS8 signaling adaptor L2)
- ESR1 (estrogen receptor 1)
- FBXO11 (F-box protein 11)
- FERMT2 (FERM domain containing kindlin 2)
- FKBP1A (FKBP prolyl isomerase 1A)
- GABRP (gamma-aminobutyric acid type A receptor subunit pi)
- GART (phosphoribosylglycinamide formyltransferase, phosphoribosylglycinamide synthetase, phosphoribosylaminoimidazole synthetase)
- GFER (growth factor, augmenter of liver regeneration)
- GNL3L (G protein nucleolar 3 like)
- GPR137 (G protein-coupled receptor 137)
- GPR161 (G protein-coupled receptor 161)
- GUF1 (GTP binding elongation factor GUF1)
- GYS1 (glycogen synthase 1)
- HBB (hemoglobin subunit beta)
- IFRD2 (interferon related developmental regulator 2)
- IGFALS (insulin like growth factor binding protein acid labile subunit)
- IGLV6-57 (immunoglobulin lambda variable 6-57)
- JADE2 (jade family PHD finger 2)
- KNG1 (kininogen 1)
- LILRB3 (leukocyte immunoglobulin like receptor B3)
- MDN1 (midasin AAA ATPase 1)
- MSH6 (mutS homolog 6)
- NR2E3 (nuclear receptor subfamily 2 group E member 3)
- NRIP3 (nuclear receptor interacting protein 3)
- PAPPA2 (pappalysin 2)
- PDE4DIP (phosphodiesterase 4D interacting protein)
- PMS2P5 (PMS1 homolog 2, mismatch repair system component pseudogene 5)
- PPP1CA (protein phosphatase 1 catalytic subunit alpha)
- PRKACA (protein kinase cAMP-activated catalytic subunit alpha)
- PROS1 (protein S)
- PVR (PVR cell adhesion molecule)
- RFX5 (regulatory factor X5)
- RPL39L (ribosomal protein L39 like)
- RRP12 (ribosomal RNA processing 12 homolog)
- SHB (SH2 domain containing adaptor protein B)
- SMNDC1 (survival motor neuron domain containing 1)
- SPTAN1 (spectrin alpha, non-erythrocytic 1)
- TENT4A (terminal nucleotidyltransferase 4A)
- TRAPPC6A (trafficking protein particle complex subunit 6A)
- TUBB6 (tubulin beta 6 class V)
- UBE3B (ubiquitin protein ligase E3B)
- UBE3C (ubiquitin protein ligase E3C)
- ULK2 (unc-51 like autophagy activating kinase 2)
- VPS72 (vacuolar protein sorting 72 homolog)

Gene set: CPC008 VCAP 24H-ncgc00165199-01-10.0
